Set: CPC006 HCC515 24H-abt-751-10.0
Species: Homo sapiens
Database: Enrichr library LINCS L1000 Chem Pert
Set type: genes differentially expressed after treatment with a drug or compound
Resource: https://clue.io/

Up-regulated or higher (36):
- AIMP2 (aminoacyl tRNA synthetase complex interacting multifunctional protein 2)
- AK2 (adenylate kinase 2)
- AMDHD2 (amidohydrolase domain containing 2)
- ANXA11 (annexin A11)
- ARHGEF40 (Rho guanine nucleotide exchange factor 40)
- ATRAID (all-trans retinoic acid induced differentiation factor)
- BCLAF1 (BCL2 associated transcription factor 1)
- CCDC40 (coiled-coil domain 40 molecular ruler complex subunit)
- CCL19 (C-C motif chemokine ligand 19)
- CHRNA4 (cholinergic receptor nicotinic alpha 4 subunit)
- CHRNG (cholinergic receptor nicotinic gamma subunit)
- COL19A1 (collagen type XIX alpha 1 chain)
- CREM (cAMP responsive element modulator)
- DAXX (death domain associated protein)
- DRAM1 (DNA damage regulated autophagy modulator 1)
- EHD3 (EH domain containing 3)
- GDPD5 (glycerophosphodiester phosphodiesterase domain containing 5)
- GPAA1 (glycosylphosphatidylinositol anchor attachment 1)
- GZMK (granzyme K)
- HADHA (hydroxyacyl-CoA dehydrogenase trifunctional multienzyme complex subunit alpha)
- HROB (homologous recombination factor with OB-fold)
- HTR3A (5-hydroxytryptamine receptor 3A)
- ITGB5 (integrin subunit beta 5)
- KAT8 (lysine acetyltransferase 8)
- LCOR (ligand dependent nuclear receptor corepressor)
- LYRM1 (LYR motif containing 1)
- MAPKAPK5 (MAPK activated protein kinase 5)
- NUDT9 (nudix hydrolase 9)
- OXCT1 (3-oxoacid CoA-transferase 1)
- PIGB (phosphatidylinositol glycan anchor biosynthesis class B)
- PRUNE1 (prune exopolyphosphatase 1)
- RPN1 (ribophorin I)
- SGF29 (SAGA complex associated factor 29)
- SYK (spleen associated tyrosine kinase)
- TSC22D3 (TSC22 domain family member 3)
- ZNF287 (zinc finger protein 287)

Down-regulated or lower (28):
AASS, ADH5, AKT1, APRT, ARID5B, ATP5MJ, AURKA, BBLN, BRD3OS, BTF3P11, CDKN2D, CDT1, CLN3, CYP3A43, DCAF11, DUSP3, FLJ42627, GLRX, IL16, KCNK5, LSM14A, MARS1, NAV2, NRIP3, SHTN1,
SMNDC1, TM4SF1, ZNF862
